Organism: Homo sapiens
Source: Harmonizome dataset LINCS L1000 CMAP Signatures of Differentially Expressed Genes for Small Molecules
Set type: small molecule perturbation
Association: gene-small molecule associations by differential expression of gene following small molecule perturbation
Measurement: gene expression by L1000 assay

Increased expression (97):
- SRGN (serglycin)
- LY96 (lymphocyte antigen 96)
- HLA-E (major histocompatibility complex, class I, E)
- SPOCK1 (SPARC (osteonectin), cwcv and kazal like domains proteoglycan 1)
- GREM1 (gremlin 1, DAN family BMP antagonist)
- LGALS3BP (galectin 3 binding protein)
- CDKN1A (cyclin dependent kinase inhibitor 1A)
- EXT1 (exostosin glycosyltransferase 1)
- MMP7 (matrix metallopeptidase 7)
- TBX3 (T-box transcription factor 3)
- TRIM22 (tripartite motif containing 22)
- SULF1 (sulfatase 1)
- GADD45A (growth arrest and DNA damage inducible alpha)
- CLCA4 (chloride channel accessory 4)
- PELI1 (pellino E3 ubiquitin protein ligase 1)
- MXI1 (MAX interactor 1, dimerization protein)
- S100A8 (S100 calcium binding protein A8)
- H2BC21 (H2B clustered histone 21)
- ST18 (ST18 C2H2C-type zinc finger transcription factor)
- DEPP1 (DEPP autophagy regulator 1)
- FILIP1L (filamin A interacting protein 1 like)
- ALDH5A1 (aldehyde dehydrogenase 5 family member A1)
- PLA2G4A (phospholipase A2 group IVA)
- H2AC6 (H2A clustered histone 6)
- PCSK1 (proprotein convertase subtilisin/kexin type 1)
- BTG3 (BTG anti-proliferation factor 3)
- SORL1 (sortilin related receptor 1)
- STS (steroid sulfatase)
- CXCL11 (C-X-C motif chemokine ligand 11)
- FOSL2 (FOS like 2, AP-1 transcription factor subunit)
- SESN1 (sestrin 1)
- TIGAR (TP53 induced glycolysis regulatory phosphatase)
- IRS1 (insulin receptor substrate 1)
- H1-2 (H1.2 linker histone, cluster member)
- GDF15 (growth differentiation factor 15)
- TMEM158 (transmembrane protein 158)
- ARG2 (arginase 2)
- 1060P11.3
- OLFM4 (olfactomedin 4)
- KDM6A (lysine demethylase 6A)
- DDIT4 (DNA damage inducible transcript 4)
- SC5D (sterol-C5-desaturase)
- XIST (X inactive specific transcript)
- FAS (Fas cell surface death receptor)
- RAB11FIP2 (RAB11 family interacting protein 2)
- VAMP1 (vesicle associated membrane protein 1)
- HOXD1 (homeobox D1)
- BTG2 (BTG anti-proliferation factor 2)
- CCN1 (cellular communication network factor 1)
- FN1 (fibronectin 1)
- AMIGO2 (adhesion molecule with Ig like domain 2)
- GABRE (gamma-aminobutyric acid type A receptor subunit epsilon)
- KRT13 (keratin 13)
- KRT18 (keratin 18)
- MAN1A1 (mannosidase alpha class 1A member 1)
- FZD6 (frizzled class receptor 6)
- FABP4 (fatty acid binding protein 4)
- LAMP2 (lysosome associated membrane protein 2)
- IRS2 (insulin receptor substrate 2)
- TRIM2 (tripartite motif containing 2)
- KRT15 (keratin 15)
- GOLGA8B (golgin A8 family member B)
- LYZ (lysozyme)
- LEF1 (lymphoid enhancer binding factor 1)
- HYOU1 (hypoxia up-regulated 1)
- GNAS (GNAS complex locus)
- CXCL10 (C-X-C motif chemokine ligand 10)
- GLRX (glutaredoxin)
- SELENOP (selenoprotein P)
- WDR45 (WD repeat domain 45)
- SLCO3A1 (solute carrier organic anion transporter family member 3A1)
- RGCC (regulator of cell cycle)
- GPNMB (glycoprotein nmb)
- CCNG2 (cyclin G2)
- BEX4 (brain expressed X-linked 4)
- SLC5A3 (solute carrier family 5 member 3)
- COL5A2 (collagen type V alpha 2 chain)
- CFD (complement factor D)
- PCP4 (Purkinje cell protein 4)
- YPEL5 (yippee like 5)
- TXNIP (thioredoxin interacting protein)
- SFRP1 (secreted frizzled related protein 1)
- LXN (latexin)
- ATP6V1D (ATPase H+ transporting V1 subunit D)
- IGL (immunoglobulin lambda locus)
- ALOX5 (arachidonate 5-lipoxygenase)
- THBS2 (thrombospondin 2)
- LMO3 (LIM domain only 3)
- DSP (desmoplakin)
- JAG1 (jagged canonical Notch ligand 1)
- ORC1 (origin recognition complex subunit 1)
- CPE (carboxypeptidase E)
- GABBR2 (gamma-aminobutyric acid type B receptor subunit 2)
- ITGA4 (integrin subunit alpha 4)
- CXADR (CXADR cell adhesion molecule)
- CD9 (CD9 molecule)
- RARRES2 (retinoic acid receptor responder 2)

Decreased expression (70):
AGR2, AMD1, ANK3, ARG1, AURKA, BIRC5, CA12, CCNA2, CCNF, CDC20, CDC42, CDC6, CDK1, CDK6, CENPA, COPS7A, CPS1, CRIP1, DBF4, DDX39A, DDX3Y, DEFB1, DLGAP5, EMP3, EVL,
FABP5, GAL, GATM, GLDC, GRWD1, GTSE1, HOXC10, HOXC6, IMPA2, KIF14, KIF20A, KRT10, LAMP5, LAPTM4B, MELK, NAT1, NAV3, NPR3, NUP62, NUSAP1, PBK, PEBP1, PGC, PLK1, POLE2,
PRMT1, PTGES, RPS4Y1, RPS5, SELENOW, SFN, SLC27A2, SLC4A4, SPAG5, SPATS2L, SUV39H1, TCF4, TOP2A, TSPAN3, TSPAN8, TUBB4B, UBE2C, UBE2S, UGCG, YTHDF1

Gene set: BRD-A38878059_BL-077_MCF7_24.0_h_10.0_um
